Organism: Homo sapiens
Source: Harmonizome dataset LINCS L1000 CMAP Signatures of Differentially Expressed Genes for Small Molecules
Set type: small molecule perturbation
Association: gene-small molecule associations by differential expression of gene following small molecule perturbation
Measurement: gene expression by L1000 assay

Increased expression (14):
- EFNB2 (ephrin B2)
- CPE (carboxypeptidase E)
- ABCA1 (ATP binding cassette subfamily A member 1)
- VCAN (versican)
- SCG2 (secretogranin II)
- GLG1 (golgi glycoprotein 1)
- SORL1 (sortilin related receptor 1)
- DAPK1 (death associated protein kinase 1)
- KCTD12 (potassium channel tetramerization domain containing 12)
- PDLIM5 (PDZ and LIM domain 5)
- SOX9 (SRY-box transcription factor 9)
- MYO6 (myosin VI)
- FOLR1 (folate receptor alpha)
- STC2 (stanniocalcin 2)

Decreased expression (18):
- RHOBTB3 (Rho related BTB domain containing 3)
- SORD (sorbitol dehydrogenase)
- FGFR3 (fibroblast growth factor receptor 3)
- RNF128 (ring finger protein 128)
- TRIB2 (tribbles pseudokinase 2)
- CXCL8 (C-X-C motif chemokine ligand 8)
- PLA2G2A (phospholipase A2 group IIA)
- SPON2 (spondin 2)
- S100A8 (S100 calcium binding protein A8)
- ZBTB20 (zinc finger and BTB domain containing 20)
- NPEPL1 (aminopeptidase like 1)
- SNCA (synuclein alpha)
- G0S2 (G0/G1 switch 2)
- GDF15 (growth differentiation factor 15)
- LEF1 (lymphoid enhancer binding factor 1)
- CD44 (CD44 molecule (IN blood group))
- GGH (gamma-glutamyl hydrolase)
- SERPINE2 (serpin family E member 2)

Set: BRD-A21584801_brivanib_BT20_3_h_0.04_um
